Set: CPC009 VCAP 24H-vorinostat-10.0
Species: Homo sapiens
Database: Enrichr library LINCS L1000 Chem Pert
Set type: genes differentially expressed after treatment with a drug or compound
Resource: https://clue.io/

Up-regulated or higher (109):
PMPCA, H2AX, ANXA11, GDF10, ALAS1, CRISP1, NFIB, GOLGB1, SLC17A7, FOXC2, ZNF586, PTPRF, ATP5MJ, EDEM2, EPHA3, NOTCH1, AKR7A2, LMX1B, CA5BP1, ITGB3, GPD2, DHRS12, ATXN10, FPGS, DMTN,
PNLIPRP2, GK, RFC5, GADD45A, DDX52, CHMP6, CACNB2, ST3GAL6, GHR, IL1R1, HLA-DRA, AKR1C3, EDEM3, BID, ENPP1, BMP15, FAM234B, LOC100508797, LAP3, PLPBP, PTK2B, PRKCQ, ARF3, CEP85, AASS,
MELK, ATP6V0E1, PNKP, CDC14B, WWC2, NPR2, GTF2E2, CACNA1I, DKK3, CAV1, NPM1, RAB3GAP2, C6orf62, CDKN2A, AKR1A1, ANP32A, DNMT3L, ACAA2, AP1G2, SLC2A6, GALR2, NR2F6, NEU2, GFAP, HSP90B1,
ISYNA1, APOE, TMEM230, HSPA13, ANK1, HSPH1, RHOV, ALDOB, MAP3K4, TMEM97, LOC220594, SPAG7, CCR1, DTL, EXOG, CCNA2, DPF2, ATP5F1D, STUM, CCDC59, COL1A1, APMAP, ADH5, ACAT2, DR1,
DNAH6, RARB, SYTL2, OSGIN1, GNAI3, CORIN, LOXL2, DICER1, EPS8L1

Down-regulated or lower (141):
- AASDHPPT (aminoadipate-semialdehyde dehydrogenase-phosphopantetheinyl transferase)
- ABI2 (abl interactor 2)
- ACOT7 (acyl-CoA thioesterase 7)
- ACSBG1 (acyl-CoA synthetase bubblegum family member 1)
- ACSL5 (acyl-CoA synthetase long chain family member 5)
- ACTB (actin beta)
- ACTR5 (actin related protein 5)
- ADAMTS6 (ADAM metallopeptidase with thrombospondin type 1 motif 6)
- ADD3 (adducin 3)
- ADGRE5 (adhesion G protein-coupled receptor E5)
- AGPAT5 (1-acylglycerol-3-phosphate O-acyltransferase 5)
- AKAP9 (A-kinase anchoring protein 9)
- AKT1 (AKT serine/threonine kinase 1)
- AMD1 (adenosylmethionine decarboxylase 1)
- ANXA2P3 (annexin A2 pseudogene 3)
- AOX1 (aldehyde oxidase 1)
- APOBEC3A (apolipoprotein B mRNA editing enzyme catalytic subunit 3A)
- APOBEC3B (apolipoprotein B mRNA editing enzyme catalytic subunit 3B)
- ARHGEF12 (Rho guanine nucleotide exchange factor 12)
- ARMH3 (armadillo like helical domain containing 3)
- ASB9 (ankyrin repeat and SOCS box containing 9)
- ASPN (asporin)
- ATP8B2 (ATPase phospholipid transporting 8B2)
- AURKA (aurora kinase A)
- B3GALT1 (beta-1,3-galactosyltransferase 1)
- BAD (BCL2 associated agonist of cell death)
- BCKDHB (branched chain keto acid dehydrogenase E1 subunit beta)
- BEGAIN (brain enriched guanylate kinase associated)
- BLCAP (BLCAP apoptosis inducing factor)
- BLOC1S1 (biogenesis of lysosomal organelles complex 1 subunit 1)
- BTN3A1 (butyrophilin subfamily 3 member A1)
- C19orf53 (chromosome 19 open reading frame 53)
- C1orf56 (chromosome 1 open reading frame 56)
- CACNG2 (calcium voltage-gated channel auxiliary subunit gamma 2)
- CADM4 (cell adhesion molecule 4)
- CALML3 (calmodulin like 3)
- CAMK2G (calcium/calmodulin dependent protein kinase II gamma)
- CAPN1 (calpain 1)
- CCDC81 (coiled-coil domain containing 81)
- CCN1 (cellular communication network factor 1)
- CCNH (cyclin H)
- CCNL2 (cyclin L2)
- CCNP (cyclin P)
- CD24 (CD24 molecule)
- CDC16 (cell division cycle 16)
- CDC42EP2 (CDC42 effector protein 2)
- CDHR5 (cadherin related family member 5)
- CDKN2D (cyclin dependent kinase inhibitor 2D)
- CES3 (carboxylesterase 3)
- CETN3 (centrin 3)
- CIAPIN1 (cytokine induced apoptosis inhibitor 1)
- CLINT1 (clathrin interactor 1)
- CLSPN (claspin)
- CLU (clusterin)
- CNOT6 (CCR4-NOT transcription complex subunit 6)
- CNPY2 (canopy FGF signaling regulator 2)
- CPSF7 (cleavage and polyadenylation specific factor 7)
- CR2 (complement C3d receptor 2)
- CRIPT (CXXC repeat containing interactor of PDZ3 domain)
- CROCC (ciliary rootlet coiled-coil, rootletin)
- CSPG5 (chondroitin sulfate proteoglycan 5)
- CYP1A1 (cytochrome P450 family 1 subfamily A member 1)
- CYP1A2 (cytochrome P450 family 1 subfamily A member 2)
- CYP2A7P1 (cytochrome P450 family 2 subfamily A member 7 pseudogene 1)
- DDOST (dolichyl-diphosphooligosaccharide--protein glycosyltransferase non-catalytic subunit)
- DNAJC6 (DnaJ heat shock protein family (Hsp40) member C6)
- DOK1 (docking protein 1)
- DPH5 (diphthamide biosynthesis 5)
- DPT (dermatopontin)
- DUSP3 (dual specificity phosphatase 3)
- DUSP4 (dual specificity phosphatase 4)
- DUX1 (double homeobox 1)
- EAF2 (ELL associated factor 2)
- EED (embryonic ectoderm development)
- EFCAB14 (EF-hand calcium binding domain 14)
- EIF1 (eukaryotic translation initiation factor 1)
- EML3 (EMAP like 3)
- FBLN2 (fibulin 2)
- FBN1 (fibrillin 1)
- FBXO11 (F-box protein 11)
- FERMT2 (FERM domain containing kindlin 2)
- FGFR2 (fibroblast growth factor receptor 2)
- FOXM1 (forkhead box M1)
- FRZB (frizzled related protein)
- G6PC2 (glucose-6-phosphatase catalytic subunit 2)
- GAR1 (GAR1 ribonucleoprotein)
- GBX1 (gastrulation brain homeobox 1)
- GLOD4 (glyoxalase domain containing 4)
- GPR161 (G protein-coupled receptor 161)
- GRK3 (G protein-coupled receptor kinase 3)
- GYS1 (glycogen synthase 1)
- HESX1 (HESX homeobox 1)
- HILPDA (hypoxia inducible lipid droplet associated)
- HNRNPH2 (heterogeneous nuclear ribonucleoprotein H2)
- IHH (Indian hedgehog signaling molecule)
- INVS (inversin)
- KIAA0485
- KNG1 (kininogen 1)
- KNL1 (kinetochore scaffold 1)
- LAMB4 (laminin subunit beta 4)
- LILRB3 (leukocyte immunoglobulin like receptor B3)
- LINC00574 (long independently transcribed non-coding RNA 574)
- LINC01565 (long independently transcribed non-coding RNA 1565)
- LYRM1 (LYR motif containing 1)
- MAPK9 (mitogen-activated protein kinase 9)
- ME2 (malic enzyme 2)
- MFNG (MFNG O-fucosylpeptide 3-beta-N-acetylglucosaminyltransferase)
- MNAT1 (MNAT1 component of CDK activating kinase)
- MOG (myelin oligodendrocyte glycoprotein)
- MTFR1 (mitochondrial fission regulator 1)
- MVB12B (multivesicular body subunit 12B)
- MYL9 (myosin light chain 9)
- NR2C2 (nuclear receptor subfamily 2 group C member 2)
- NR2E1 (nuclear receptor subfamily 2 group E member 1)
- NRP1 (neuropilin 1)
- OXCT1 (3-oxoacid CoA-transferase 1)
- P2RY13 (purinergic receptor P2Y13)
- PDE4DIP (phosphodiesterase 4D interacting protein)
- PIK3C2B (phosphatidylinositol-4-phosphate 3-kinase catalytic subunit type 2 beta)
- POLD4 (DNA polymerase delta 4, accessory subunit)
- PSME2 (proteasome activator subunit 2)
- RBM48 (RNA binding motif protein 48)
- RFX5 (regulatory factor X5)
- SGF29 (SAGA complex associated factor 29)
- SHB (SH2 domain containing adaptor protein B)
- SMNDC1 (survival motor neuron domain containing 1)
- SPTAN1 (spectrin alpha, non-erythrocytic 1)
- SRC (SRC proto-oncogene, non-receptor tyrosine kinase)
- STAT5B (signal transducer and activator of transcription 5B)
- TATDN2 (TatD DNase domain containing 2)
- TIMM17B (translocase of inner mitochondrial membrane 17B)
- TPD52L2 (TPD52 like 2)
- TRAPPC6A (trafficking protein particle complex subunit 6A)
- UBE3B (ubiquitin protein ligase E3B)
- UBE3C (ubiquitin protein ligase E3C)
- ULK2 (unc-51 like autophagy activating kinase 2)
- WASF3 (WASP family member 3)
- YJU2 (YJU2 splicing factor homolog)
- YRDC (yrdC N6-threonylcarbamoyltransferase domain containing)
- ZC2HC1C (zinc finger C2HC-type containing 1C)
- ZPBP (zona pellucida binding protein)
